Organism: Homo sapiens
Source: CM4AI KOLF21J CRISPRi Gene Perturbation Atlas, Harmonizome

Up-regulated genes (259):
ABCB11, ACOT1, ACP3, ACTL8, ACTR3B, ADGB, AJM1, ALDH8A1, AMY2A, ANO3, APOA5, ARF3, ARHGAP30, ASB10, ASB5, ASGR2, ASIC4, ATP2B3, AVPR2, AZGP1, B4GALNT2, BACH2, BCL2L2, BEX2, BIRC3,
BMPR2, BUD23, C10orf67, C2orf78, C4orf17, CALML6, CARD9, CCDC154, CCDC170, CCDC187, CCDC88A, CCR3, CD2AP, CD5, CD79A, CD8B2, CDC16, CDC42EP1, CHRD, CHRDL2, CHRM1, CHRM4, CIBAR1, CIRBP, CLEC4D,
CPLANE2, CPLX4, CPTP, CRYBB3, CRYGB, CSAG3, CSTA, CTXND2, CXCL16, CYP3A43, DAND5, DDI1, DDX3X, DLX4, DNAAF19, DNAAF8, DNAJC12, EBI3, EDAR, EFCC1, ENPP6, F2, FAIM2, FAM181A, FAM181B,
FAM237B, FAM91A1, FCGR2A, FCRL2, FETUB, FOXI2, FZD2, GCSAML, GDI1, GIP, GPR101, GPR37L1, GREM1, GSDMA, GTF2H2, H1-6, H3-5, HEPHL1, HHATL, HHIPL2, HHLA2, HKDC1, HMGCLL1, HSD3B2, HSPA1L,
HUS1B, IFNE, IGFL3, IHO1, IL25, IMPG2, IQCF3, IRAK2, ITGB8, KAT7, KCNC2, KCNC4, KCNH6, KIF4B, KLK11, LDHC, LDLR, LEMD2, LGALS9C, LIMS3, LMNTD1, LPO, LRRC56, LY6G6C, LY96,
MARCHF10, MARCOL, MCHR2, MINDY2, MS4A13, MTCL1, MUSTN1, MYO1G, NANOS3, NDFIP2, NDST4, NELL1, NKX2-6, NLK, NLRP1, NLRP14, NPIPB8, NPIPB9, NPY2R, NR1H3, NUPR1, ONECUT2, OOSP1, OR14J1, OR2A12,
OR51A7, OR52K2, PAQR9, PAX3, PCDHA8, PCDHGA7, PCSK5, PDE4DIP, PDZD11, PDZRN3, PGLS, PGM5, PIGH, PIGT, PLA2G5, PLGLB1, PNLIPRP1, PNMA6F, POTEJ, PRDM12, PRG4, PRM1, PROZ, PRPF3, PRRT3,
PRSS22, PRSS37, PSEN2, PSG9, PTGIR, PXT1, RELCH, RHOT2, RIMBP2, RNF112, RNF222, ROM1, RPEL1, RPL3L, RRAGB, RTTN, SCNN1G, SERPINB11, SLC22A11, SLC22A25, SLC25A41, SLC6A12, SLC6A4, SMAD2, SMYD1,
SPAAR, SPATA24, SPDYE2B, SPINK9, SPINT4, SRD5A3, STEAP4, STRC, SULT1A4, SYCE3, TACR2, TAF7, TAS1R1, TBATA, TBX5, TCF21, TEX36, TEX53, TGFBR1, TIMD4, TIPE2, TM4SF19, TMEM132C, TMEM139, TMEM215,
TMEM217, TMEM220, TMEM273, TMEM31, TMEM52B, TMEM70, TMIGD1, TNFRSF13B, TP53I13, TRMO, TRPM1, TSHZ1, TSLIG2, TTC27, TUBB8, UCP1, UNC45B, UNC93A, UPK3B, USP11, VAMP3, VCX3B, VWA3A, WNT16, XKR3,
XRCC6, YAP1, ZBTB16, ZFYVE28, ZNF467, ZNF492, ZNF569, ZNF606, ZNF726

Silenced gene: C19orf25
